# Effects Tnfr1 Early Life GSE155654 1

Organism: Mus musculus
Source: Enrichr library RNAseq Automatic GEO Signatures Mouse
Set type: genes differentially expressed between conditions of a GEO RNA-seq study

Up-regulated or higher (250):
Abtb2 Acrbp Adat1 Adgrg2 Adgrl2 Adpgk AK010878 Ankhd1 Ankrd11 Ankrd61 Anks3 Arhgef37 Arl13b Arl5b Atp12a AW549877 BC017643 BC024978 Bcl6 Bcorl1 Bglap3 Blzf1 Bmp2k Bmpr1b Bod1l
Bptf Calcoco1 Camsap1 Capsl Casp8ap2 Ccdc117 Ccdc137 Cd55b Cdip1 Cdkn1b Cecr2 Chd7 Cldn19 Clip1 Clk1 Clk4 Cln5 Cnnm3 Cnot6l Cnst Cobl Cplane2 Crkl Ctns Cyp2c70
Ddit3 Dennd2c Dido1 Dip2b Dnaja4 Dnajb1 Dnajb13 Dnajb2 Dnajc28 Eda2r Edrf1 Eif3j2 Exog Fbxo30 Fem1c Fgf11 Fnip2 Foxj2 Foxo4 Foxq1 Fubp1 Fxr2 Gadd45b Gatad2b Gdpd2
Gfod1 Gm11839 Gm12697 Gm14399 Gm14443 Gm17022 Gm20518 Gm21992 Gm45062 Gm4631 Gm5845 Gm826 Gpr157 Hapstr1 Hexim1 Hinfp Hrh1 Hs3st3b1 Hspa1a Hspa1b Hyal1 Hycc2 IL1F9 Itgb8 Jade3
Kctd7 Kdm2a Kdm3a Khdc4 Klhl20 Klhl21 Kmt2a Kmt2b Kmt2d Kmt2e Ldb1 Leng1 Luc7l Luc7l3 Mapk14 Mbd4 Mdn1 Med12 Med20 Mepce Mfap1a Mga Mical3 Mis12 Mkrn2 Mphosph8 Mpz
Mtrf1l Mylip Narf Ncoa2 Ndel1 Nemp1 Neu3 Obi1 Osbpl11 Oser1 Papss1 Pcf11 Pdcd11 Pdrg1 Phc3 Plekha1 Ppp1r10 Prdm2 Prickle3 Prkdc Prpf39 Ptpn21 Rabgef1 Rad52 Rbm12b1
Rbm12b2 Rbm20 Rbm25 Rc3h2 Rdh13 Rprd1a Rsrc2 Runx2 Safb Safb2 Samtor Scnn1b Senp8 Skp2 Slc15a4 Slc25a19 Slc2a4rg-ps Slc6a1 Slf2 Smad2 Socs7 Sowahc Spen Spty2d1 Srek1
Srgap2 Sun2 Tbp Tbx6 Tcp11l2 Polk Thap2 Tmcc1 Tmem72 Tmppe Tnfrsf25 Tnrc6b Tnrc6c Tob2 Tpd52l1 Tra2a Trp53inp1 Tsc1 Tsc22d3 Ttc9c Ttr Twnk Ubxn7 Ulk1 Usp31
Uspl1 Utp25 Vgll4 Vtcn1 Washc2 Wdr97 Ypel2 Ythdc1 Zbtb11 Zbtb12 Zbtb26 Zbtb43 Zcchc7 Zfp1006 Zfp1009 Zfp111 Zfp120 Zfp142 Zfp146 Zfp169 Zfp180 Zfp235 Zfp280d Zfp322a Zfp326
Zfp329 Zfp354b Zfp369 Zfp454 Zfp46 Zfp595 Zfp607b Zfp646 Zfp654 Zfp655 Zfp68 Zfp790 Zfp866 Zfp874b Zfp949 Zfp959 Zfp964 Zfp966 Zfp970 Zfp971 Zmym1 Zscan26 Zscan29

Down-regulated or lower (250):
A4galt, A630023A22Rik, AA414768, Aarsd1, Abcg2, Abhd17a, Acads, Ccr9, Actb, Adam23, Adarb2, Adck5, Adk, Alpi, Ap5b1, Appl1, Arfgap1, Arhgap9, Arhgdia, Arl2bp, Armc5, B3galt6, Banf1, Bdh1, Bid,
Bora, Borcs7, Bst1, Btnl1, C2cd4b, Calm3, Ccl9, Ccnb2, Ccnq, Cdc16, Cdca3, Cdhr1, Cdk18, Cdk9, Cdkn3, Cdx2, Cenpb, Cenpv, Ces2e, Cfap144, Cldn2, Clpp, Cndp2, Cog1, Crlf2,
Csf2ra, Csnk1g2, Cyrib, Daglb, Ddah1, Decr1, Depp1, Dhps, Dhrsx, Dnajc30, Dpep1, Dph3, Dqx1, Draxin, Dusp10, Dynlt1b, E230025N22Rik, Epb41l3, Ereg, Etfb, Exoc3l4, Exosc9, Fadd, Fam204a, Fastkd3,
Fbxw17, Fus, Fzr1, Gclm, Gcnt4, Gm10359, Gm12671, Gm13611, Gm29394, Gm379, Gm5424, Gm6421, Gm7204, Gna11, Gnb2, Golt1a, Gpr149, Grid2, Grin3a, Gucd1, Gusb, H2-T13, H2-T3, H2ax, Haspin,
Haus1, Haus2, Haus4, Hcn2, Hcn3, Hdhd3, Hmgcl, Hnrnpd, Hoxa2, Hps3, Igsf9, Il1b, Irak2, Irf8, Itpka, Jund, Kat5, Kif22, Klhdc9, Knstrn, Kptn, Krabd3, Lcmt2, Lipt2, Lrch4,
Lrrc40, Lsm4, Ltbr, Lzts3, Macroh2a1, Manbal, Marchf7, Mbip, Mcat, Mcrs1, Mdp1, Med9, Mmp13, Mgat1, Mpnd, Mpst, Mrpl2, Mrpl54, Mrps15, Mrps18b, Mrps30, Ms4a4a, Nagk, Nagpa, Naprt,
Ndufaf8, Nf2, Nfxl1, Nipsnap3b, Nkain1, Myc, Nr1h4, Nr2f6, Nsdhl, Nubp1, Nup42, Oas1d, Omg, Otc, P2ry6, Pcsk5, Pcsk9, Pdcd2l, Pgp, Pla2g12b, Pmepa1, Pnp2, Pop7, Ppp1r14a, Ppp1r16a,
Ppp2r1a, Ppp2r3d, Ppp4c, Prss30, Pstk, Pym1, Rabl3, Rbm34, Rfc3, Rilpl2, Rassf4, Rpf2, Rps4l, Rpusd3, Rtca, Scand1, Sdhaf1, Sephs2, Sgf29, Sh3tc1, Siah1b, Slamf9, Slc15a3, Slc22a21, Slc25a1,
Slc25a25, Slc35d2, Slc39a5, Slc46a3, Slc4a5, Slc51b, Snx10, Snx7, Socs3, Srrd, Stub1, Svbp, Sys1, Taldo1, Tbcc, Tcerg1, Tent2, Tk1, Tle5, Tmem139, Tmem178, Tmem203, Tmem222, Tmem238, Tmem51,
Tmigd1, Tnfaip8l1, Tnfrsf1a, Trappc1, Triqk, Ttyh1, Txnrd2, Tysnd1, Ube2q2l, Ubox5, Vmp1, Vta1, Wbp1, Wdr36, Wdr73, Xrn2, Zbed3, Zbtb22, Zc3h14, Zdhhc15, Zfp36l2, Zfp628, Zfp784, Zmat4, Znhit2

Study: GSE155654
